Silenced gene: FKBP15
Species: Homo sapiens
Database: CM4AI KOLF21J CRISPRi Gene Perturbation Atlas, Harmonizome

Up-regulated genes (246):
ABCF2, ABCG5, ABCG8, ACAT1, ACKR1, ACOT12, ACVRL1, ADAT3, ADCY1, ADCYAP1R1, ADGRE3, ADH1B, ADIPOQ, ADRA2A, ADRM1, ADTRP, AIRIM, ALG6, ALKAL1, ALLC, APLNR, APOF, AREG, ARPC5L, ARRB1,
ASAH2, ASCL3, ATF2, ATXN10, AVIL, BAIAP3, BFSP2, BNIP5, BPIFC, C11orf42, C15orf61, C16orf96, C6orf163, C9, CA2, CALCA, CAPN14, CARD6, CCDC198, CCDC88B, CCDC89, CCER2, CD86, CDC14A, CDHR5,
CFAP276, CFAP47, CHRDL2, CIDEB, CIROP, CITED1, CLDN23, CLIC5, CLRN1, CLRN2, CMTM1, COG2, COL11A2, COX7A1, CPLANE2, CSGALNACT1, CST7, CST9, CTHRC1, CTRB1, CXCR4, DAND5, DAO, DHX15, DNAAF1,
DNAAF4, DNMT1, EMP1, EMX2, ENTHD1, EPN3, FAIM2, FBLN5, FBXL22, FCSK, FGF7, FNDC4, FOXL1, FPR1, GCM1, GJA9, GJE1, GLOD4, GNGT2, GOLGA6L10, GPR149, GPR17, H2BC3, H3C13, HCAR1,
HCST, HPCAL4, HSPB6, INCA1, ISLR2, ITGA3, ITGB3, ITIH4, KCNB2, KIFC1, KLHL41, KLK2, KLK4, KRT17, LBX2, LHFPL7, LIX1L, LONRF3, LRRC14B, LRRN4, LYVE1, MAB21L2, MACO1, MAPK8IP2, MBD3L3,
MCCD1, MEPE, METTL9, MISP3, MLN, MMP13, MOBP, MPO, MRTFB, MSMP, MUSK, NANOGNB, NCR3, NECTIN4, NIM1K, NPBWR1, NPFFR1, NR5A1, NSD1, NSDHL, NWD1, OPCML, OPRK1, OR2A12, OR2A25,
OR2J3, OR52P1, OR56B1, OR6A2, OR6F1, OTOF, P2RY13, PARD6A, PCDHGB4, PGR, PI15, PIH1D2, PIK3R6, PIWIL1, PLEKHA8, PNLDC1, PODNL1, PRRC1, PTGDR2, PTGS1, PTH1R, RAB3GAP1, RAD51AP2, RBM24, RBMXL3,
REELD1, REM1, RLBP1, RNF17, RNF39, SAMD8, SCIN, SCN2B, SCN3A, SEC31A, SEMA4C, SIDT1, SIGLEC15, SLC22A6, SLC2A9, SLC37A4, SLC38A3, SLC6A12, SLX1A, SMIM33, SNX1, SOX14, SOX21, SOX30, SRARP,
STX11, SYN2, TBATA, TBC1D30, TBCB, TBXA2R, TCAF2, TEC, TEKT5, TENM3, TGM4, THPO, TMED7, TMEM125, TMEM184C, TMEM243, TMEM278, TMPRSS11A, TMPRSS13, TMPRSS4, TNR, TRAF3IP3, TREML1, TREX2, TSPAN32,
TTC16, TTC6, TWIST1, UCP3, ULBP3, UQCC6, VEGFD, VN1R2, WDHD1, WFDC13, WNT9B, XRN2, ZAP70, ZBTB10, ZC3H12D, ZMYM5, ZNF207, ZNF586, ZNF782, ZNF843, ZNF880
